Organism: Homo sapiens
Source: Enrichr library LINCS L1000 Chem Pert Consensus Sigs
Set type: genes differentially expressed after treatment with a drug or compound
Resource: https://maayanlab.cloud/sigcom-lincs/#/Download

Up-regulated or higher (244):
TPD52L1, PTX3, CTSD, NELFA, IGLL1, HLA-DQA1, ENPP1, BMP2, VAV3, ABAT, U2AF1, PIP5K1B, POLR2I, NPIPB3, XPO7, PLA2G2A, NMU, GTF2I, PPFIBP2, MZB1, ID3, UBE2S, TNS3, POU2AF1, UROD,
HSD17B2, QPRT, METRN, CCNB2, CDC34, SEL1L3, PRMT1, PIK3R4, ID1, PPIE, FOXO1, NCSTN, IER5, C2CD2, IDS, HSPA6, SUPV3L1, CCL8, THBS3, BCL7A, TNFAIP2, DPM3, SLC20A1, PRPF4, CASP10,
PPL, MAP7, REX1BD, EXT1, UBA1, SDC1, TBC1D1, SHC1, DIRAS3, AP1S1, AIM2, TRAPPC6A, CHAC1, CD40, TMSB15A, ACTB, TRAPPC3, PCP4, DNAJA3, GPR87, TSPAN5, SREBF1, NR1H2, ATP5F1D, STS,
FABP4, MAN1C1, ETS1, ANK3, ACOT7, NDRG4, IL13RA2, CCZ1B, DKK1, HSPH1, SMAD3, GSTM3, GPSM2, NUP58, COL18A1, TSC22D2, LY75, BSCL2, RRAGD, FLAD1, RND3, CHST2, DENND2D, ATP6V1D, NOTCH1,
CDKN1C, NDUFS8, WDR18, CSGALNACT1, ACTN4, GAS6, ITGB6, LDOC1, UGCG, MAEA, NFE2L3, TUFT1, DNM1L, G0S2, DCT, MEA1, RAD23B, PPARG, AMIGO2, KRT23, PFN2, IGF2BP3, FBN1, WFS1, CXCL9,
TPTE, RTN1, THBS2, BTK, ZNF160, CLASRP, ZNF83, CLIC3, PLK2, MYH10, PIM1, SERPINE2, SLC6A14, PPFIBP1, SPOCK1, PDP1, NOTCH2NLA, NUCB1, CCDC85B, ACKR3, BSPRY, KDM3A, ERF, TMEM147, FZD2,
PBX3, SPINT2, PLCB4, CTTN, TCTA, DGUOK, TIMM22, CDC20, NUDCD3, GPX3, AKAP8L, LSM7, OLFM4, KLF5, LOXL2, AMOTL2, ASS1, MBNL2, FGFR3, SULT1C2, SNCA, TLE4, SYNE2, COPE, VPS37B,
STK25, LAMB1, DNTTIP2, GSTZ1, ANGPT1, NUP62, PIH1D1, PLEKHM1, PRR11, RUVBL2, KRT17, RGS3, KLF4, LY6E, ZC3H12A, PLAU, DMAC2L, AQP1, TST, DLX5, TCEA2, TLE1, TMEM158, APBB2, GULP1,
GABRP, SOCS1, RAB25, CCL2, ENPP2, CXCL13, DTX4, GBP2, CAPNS1, RGS16, GANAB, ADGRG6, NELFB, RALGDS, PEBP1, MIOS, LCN2, CD38, ST3GAL5, ZNF318, CTBP1, CSF2RB, PSMD3, GABRE, PHLDA2,
DUOX2, IRF4, CDA, LRRC17, G6PD, COG7, ABHD17A, FUS, ABCG1, PTK2B, DESI2, GSTP1, CLCA4, CCL18, KAZN, SPOUT1, STX3, SCGB2A1, CENPF

Down-regulated or lower (248):
RAB4A, PBLD, HNMT, DSG2, KCNK1, NELL2, PRKACB, IQGAP1, SLC7A5, RGCC, SERPINF1, F3, PLIN2, CCL20, APOLD1, PRDX2, CYP1B1, DZIP1, CA12, SPON1, RPA2, ANG, MAPRE1, MMP9, MT2A,
ENO2, ADIRF, TPSAB1, SLC4A4, TOB1, KCTD3, ALDH3A1, STK10, WWP1, FAIM, PTPRK, CDH1, KCNJ2, ELOVL2, SLC12A2, IRS2, CCNA1, SHTN1, CYB5A, APOC1, TENT5A, UGT2B28, NPTX2, CLDN10, TMEM100,
PIP4K2A, PLEKHF2, PTER, RBM7, CD36, ABCG2, DBI, CDKN2A, CAST, PHLDA1, SORBS1, PON2, LAMA3, NBL1, ZHX2, FTO, CA2, TUBB2A, RGS1, VCAN, RGS10, FHL1, NEDD9, AQP9, ERBB4,
IL7R, CDH6, REEP5, PID1, RHOB, IGFBP5, SERPINB2, AKAP12, HEBP1, DMBT1, EMP1, DSP, SNAP25, TRPS1, PDLIM1, BMPR1A, ABCB1, KRT14, MT1M, UNC13B, SORL1, AQP3, THBS1, GATA6, EDN1,
KLF10, SH3BP4, DSTN, MT1E, PIK3C2B, PITPNC1, HIBCH, ALDH1A3, MT1HL1, RAB21, ASPH, SPINK4, PGC, IDI1, NRN1, PTEN, LRRFIP1, PLS1, NQO1, CSTA, AUTS2, RAB31, USP13, STC2, PTP4A1,
C3, FZD6, CARMIL1, UCP2, IER3, SH3BGRL, REG1A, NMI, SPOCK2, LYZ, ZFAND1, MT1F, PRKCA, YTHDF1, SMAD2, ECI2, SPR, PLGRKT, NSA2, TSPAN12, ZNF281, HSPA1A, TCIM, FAM234B, SLC39A8,
RRM2, RPL36AL, PI3, TMEM14A, CPA3, TSPYL5, SLC16A4, EGLN3, PDE4D, TGFBI, MT1X, CXCL5, MFSD1, CXCR4, HOXC10, SGMS1, TYROBP, USP18, KCNJ16, MARCKS, MAFB, CP, UQCRB, FGB, CCN2,
MICA, AK4, PDZD2, FYB1, ENPEP, TARP, EYA2, CCL5, TTC28, CD163, CRABP2, MPDZ, TPSB2, S100A10, TFPI, IL4R, GLIPR1, TOX3, ABLIM1, TIMM9, ZNF395, GNG11, MT1H, GNAI1, F8,
SRSF6, SRD5A1, CBFB, ACAA2, MREG, JPT2, NOL3, RETREG1, CAP2, CADM1, SYBU, CD93, LGALS3, CYP1A1, LXN, LIPA, SLC30A5, TGIF1, TSC22D1, RPS4Y1, EAPP, HPGD, MT1G, DNAJB6, PRG2,
PTPRN2, RBKS, PIP, GNAQ, FGG, DOCK4, ADH1B, WWOX, DUSP6, MMP19, SERINC5, HCLS1, GALNT6, MB, ROCK1, CXCL14, DLD, ADI1, GPC4, PSMB8, IQGAP2, TMEM204, CLCA1

Gene list: L-glutamic-acid
